Gene set: Vorinostat-Resistant Hct116 Vorinostat-Resistance Candidate GSE56788 10
Species: Homo sapiens
Database: Enrichr library RNAseq Automatic GEO Signatures Human
Study: GSE56788
Set type: genes differentially expressed between conditions of a GEO RNA-seq study

Up-regulated or higher (250):
PPIL2, SLC2A3, DNAJB2, KCTD2, PITRM1, ZYX, POLR2K, QSOX1, ATG12, PLCXD2, FAM217B, SEMA3C, DNAJC1, SECISBP2L, DPH3, SIGMAR1, TAF7, COTL1, NKIRAS2, GALNT7, ATXN7L3B, PRICKLE1, NMD3, FYCO1, LAPTM4A,
RAB18, NEU3, SRXN1, SAR1B, CCN2, ATP6V1A, METTL14, FASTKD5, ATP6V1D, SEC23A, KBTBD6, FSTL1, SDC4, IFFO2, SMARCD1, PDRG1, IRGQ, NKIRAS1, FTH1, PRR13, CAV2, CNN2, ATF3, LRRC58, ATP6V0E1,
ABCB1, GPAT3, TAF11, VAMP3, SLC25A44, PTRH2, SREK1IP1, MAP2K4, TAF13, TMEM167A, FBXW2, TAGLN, ZNF480, ADGRL2, ITGB1, YOD1, MFAP3, TUFT1, ARL4A, SH3GLB1, NECTIN3, MPC2, MSRB3, PLCD3, PPM1D,
PPP2CB, UTRN, ATP6V1G1, CASP7, MYL6, CTSA, COA4, BTG2, CLU, ZDHHC16, TPP1, BLMH, KRT80, RAB21, RSU1, TMEM127, ELF1, GUK1, SYBU, SAR1A, PMAIP1, C19orf33, DCTN5, EID2, TAB3,
TAX1BP3, DHRS2, C2orf69, DUSP3, TTC19, TENT5B, C8orf33, PLK2, PRDX1, TSPYL1, RTL8C, POLG, POP5, CEMIP2, ODC1, TAF9B, EMP1, SLC12A2, BKGD, RPS27L, NEU1, COMMD2, AP3S1, UBN1, GLO1,
REEP3, RHOB, NRBP1, ALCAM, DNAJB4, TBC1D3L, ZNG1C, JUN, TUSC2, ARL6IP1, AC107983.4, LARGE2, NCOA4, TSPYL4, RANBP6, TSLIG3A, ATP10D, PRKAG1, CITED2, MYL9, SH3RF2, ARF4, C11orf98, SF3B5, CALM1,
GNAI1, COX20, ADI1, CDK6, CPA4, TMBIM6, FOSL2, NR4A2, SLC38A12, GIT2, TRMT10C, JPT1, HIPK3, UHMK1, ELOC, SERPINH1, PAFAH2, LIMA1, EPM2AIP1, YBX3, RAMAC, PIGW, CCNC, SEMA7A, GTF2B,
VMA21, RBMXL1, COL12A1, HLA-A, ZNFX1, AXIN2, ORMDL2, SFN, PLS3, LIG4, ATXN1, AHR, PREB, PEBP1, CFL2, SYNJ2BP, POLR3A, CDC37L1, SEC14L2, CNN3, GLS, TRAFD1, HAPSTR1, MAGEB1, PTPN14,
TOMM34, ZNF174, CDKN2B, SNX11, FHL2, TRAF4, CCN1, PRDX6, PALS1, TMEM131L, S100A10, CAMK2D, NOCT, ANKRD46, UGCG, CALM3, TSPAN13, ENY2, ZNF655, HSBP1, RUBCN, GSTP1, ZNF252P, MEF2C, PALLD,
NEBL, MFSD12, TERF2IP, PDZD8, METTL15, AAGAB, EHD1, PLRG1, TMEM64, TNKS2, ATXN1L, PITHD1, THBS1, TRIAP1, TNFAIP1, STK38L, IL6ST, ZBTB33, FERMT2, MICA, EID1, BTG3, MARS2, KRR1, MAP2K3

Down-regulated or lower (250):
ATP11A, KANK2, PCNX1, MMS22L, SLF2, RAI1, CCP110, PTPRS, SCD, IER3, DPY19L1, PPP2R2C, SPRY4, SEPTIN9, NUP50, AURKA, TNRC6B, UBAC1, CYP24A1, FAM91A1, USP39, NHLRC2, ST14, RAD23A, ABCB10,
CACHD1, PRSS8, UBA2, RASA1, TXNRD3, CRK, ETV4, EVPL, HOXB7, MAPK8IP2, TNFAIP2, NFIB, TMEM9, FADS1, POLA2, ORAI2, ITPR3, KIF2A, SH3BP1, FLOT2, GRHL2, NDUFS5, TASOR, ATRAID, DBN1,
ITGB4, CXADR, TRMT112, FAM120A, BTBD2, ANKRD40, STK24, DMAC2, MORF4L1, PPA2, TNS4, RPS24, NR2C2, TLE5, SDC1, KRAS, NPRL3, ANKFY1, IRF2BPL, EZR, SMIM3, NSD2, ZNF609, UNG, BRCA1,
PHLDB2, VDAC1, GFPT1, EHBP1L1, DESI2, GTF2I, SLC44A2, SMARCA1, PHF19, LRP5, ARL6IP6, HS2ST1, CMTM4, RBPJ, HR, MTHFD1L, TGM2, EIF4B, SBF1, DHRS3, AK4, RBPMS2, NUCKS1, E2F1, AXL,
RAB23, DHTKD1, ZFHX4, JADE2, DCBLD2, ZNF532, DMTN, CBL, ZNF704, SBF2, PTPRG, HIP1, CLDN7, FAM117B, ZNF148, TP53BP1, MALL, TCF3, SMC1A, AKAP12, NIPSNAP2, RTF1, MSX1, NFIX, CERK,
NHSL1, TSPAN14, MCM2, EGR1, PTGFRN, PSIP1, ADGRE5, NUP210, RFT1, G6PC3, KCNN4, TRIOBP, TSC22D1, ARHGAP35, HMGB1, DIAPH3, ATP1B1, SNX9, YWHAH, ESRP1, KICS2, HMGA2, ZKSCAN2, MAL2, KDM5C,
NT5E, GPT2, GABRQ, TDG, VAPA, CRLF3, CUL7, SLC38A10, CYP51A1, SLC7A11, CBX1, NTSR1, NUDCD3, SLC38A1, UBLCP1, MCAM, FGF19, UBASH3B, BBX, INTS3, RAB1A, ENTREP3, UBR5, OGDH, RABL6,
TRMT1L, PCBP2, CTXN1, EPHB2, TMEM245, LMBR1, LRATD2, BCL9, WASF2, PARN, TMX4, AIDA, RARG, B4GALT1, PHLDA1, WARS1, YEATS4, UNC45A, NSRP1, EEF2K, MTR, RAD23B, PRF1, USP22, ENTPD6,
IMPACT, SCNN1A, HMGA1, NUCB1, SUN2, FAM3C, AP3D1, SREBF2, MADD, GNAQ, CDC40, ZNF827, DNAAF5, PCDH7, ZNF280D, MAP4, SHC1, GALNT10, ETV5, CXXC5, KDM3B, HMMR, PCF11, CAPN1, SORL1,
PHC2, FUT8, EEF1A2, S100A14, UNC119B, STMN3, ALDH1A3, HIPK1, CDC23, ANO1, LIG1, PRIM1, DDIT4, MYL12A, DPYSL2, DHX32, MBP, ELOVL5, METTL9, PTPN9, MTX1, CALU, TRIB3, LTBP1, AP1G1
